Organism: Homo sapiens
Source: Harmonizome dataset Carcinogenome Chemical Perturbation Carcinogenicity Signatures
Set type: small molecule perturbation
Association: gene-small molecule perturbation associations by differential expression of gene following small molecule perturbation
Measurement: gene expression by L1000 assay

Increased expression (68):
- ABCC5 (ATP binding cassette subfamily C member 5)
- CDPF1 (cysteine rich DPF motif domain containing 1)
- CIAO3 (cytosolic iron-sulfur assembly component 3)
- CNPY3 (canopy FGF signaling regulator 3)
- MICALL1 (MICAL like 1)
- INPP1 (inositol polyphosphate-1-phosphatase)
- GPER1 (G protein-coupled estrogen receptor 1)
- ATP11B (ATPase phospholipid transporting 11B (putative))
- MLLT11 (MLLT11 transcription factor 7 cofactor)
- PPARG (peroxisome proliferator activated receptor gamma)
- NUDT9 (nudix hydrolase 9)
- CEMIP2 (cell migration inducing hyaluronidase 2)
- ASCC3 (activating signal cointegrator 1 complex subunit 3)
- CASP2 (caspase 2)
- TUBB6 (tubulin beta 6 class V)
- RAB11FIP1 (RAB11 family interacting protein 1)
- DDB2 (damage specific DNA binding protein 2)
- IKZF1 (IKAROS family zinc finger 1)
- GPC1 (glypican 1)
- ABHD6 (abhydrolase domain containing 6, acylglycerol lipase)
- ANO1 (anoctamin 1)
- SRC (SRC proto-oncogene, non-receptor tyrosine kinase)
- FOSL1 (FOS like 1, AP-1 transcription factor subunit)
- FCHO1 (FCH and mu domain containing endocytic adaptor 1)
- GLRX (glutaredoxin)
- BLCAP (BLCAP apoptosis inducing factor)
- BAX (BCL2 associated X, apoptosis regulator)
- SERPINE1 (serpin family E member 1)
- TIAM1 (TIAM Rac1 associated GEF 1)
- LRP10 (LDL receptor related protein 10)
- TIMP2 (TIMP metallopeptidase inhibitor 2)
- KRTAP5-3 (keratin associated protein 5-3)
- FGF16 (fibroblast growth factor 16)
- ELOVL1 (ELOVL fatty acid elongase 1)
- SPTAN1 (spectrin alpha, non-erythrocytic 1)
- CCNH (cyclin H)
- MVP (major vault protein)
- ACOT8 (acyl-CoA thioesterase 8)
- EIF2B5 (eukaryotic translation initiation factor 2B subunit epsilon)
- DUSP6 (dual specificity phosphatase 6)
- ZC4H2 (zinc finger C4H2-type containing)
- DNMT3A (DNA methyltransferase 3 alpha)
- CEPT1 (choline/ethanolamine phosphotransferase 1)
- AMBN (ameloblastin)
- DKK4 (dickkopf Wnt signaling pathway inhibitor 4)
- EPS8L2 (EPS8 signaling adaptor L2)
- KLF3 (KLF transcription factor 3)
- UPK2 (uroplakin 2)
- ZNF257 (zinc finger protein 257)
- STAMBP (STAM binding protein)
- CEL (carboxyl ester lipase)
- ZNF208 (zinc finger protein 208)
- VAT1 (vesicle amine transport 1)
- TAC4 (tachykinin precursor 4)
- TACR3 (tachykinin receptor 3)
- IL4R (interleukin 4 receptor)
- NOCT (nocturnin)
- SKIC2 (SKI2 subunit of superkiller complex)
- ENTPD3 (ectonucleoside triphosphate diphosphohydrolase 3)
- KIFBP (kinesin family binding protein)
- OR10C1 (olfactory receptor family 10 subfamily C member 1)
- S100A2 (S100 calcium binding protein A2)
- CACNG2 (calcium voltage-gated channel auxiliary subunit gamma 2)
- ANXA10 (annexin A10)
- SPRR3 (small proline rich protein 3)
- INPP4B (inositol polyphosphate-4-phosphatase type II B)
- ACOT9 (acyl-CoA thioesterase 9)
- MINDY1 (MINDY lysine 48 deubiquitinase 1)

Decreased expression (55):
CCNB2, IARS2, FGFR4, TLCD3A, HMGCS1, TRIB3, CASP7, THAP11, RPS4Y1, PECR, PLK1, HACD3, CRELD2, ISOC1, PCK2, HMGCR, GTPBP8, TXLNA, NT5DC2, DERA, MTERF3, ITFG1, NGRN, HERPUD1, EGF,
MRPS2, ZMIZ1, ALDOC, PPP2R3C, RFC2, ENOPH1, FASTKD5, AURKB, HMG20B, KIF14, NRIP1, PCBD1, GDPD5, MSMO1, SPTSSA, GNAS, ITGAE, PIMREG, STUB1, FJX1, MIS12, FAM8A1, PSMG1, SETD6, CCNB1,
SH3D19, YME1L1, PLEKHJ1, PGM1, URB2

Gene list: CRCGN013_HEPG2_24H:L24
2-methyl-1-nitroanthraquinone 0.63 um perturbation at 24 h in HEPG2 (Carcinogenome)
